Set: SERPINI1 OE human GSE46230 sample 3016
Species: Homo sapiens
Database: Enrichr library Gene Perturbations from GEO
Study: GSE46230
Set type: genes differentially expressed after knockdown, knockout, mutation or overexpression of the named gene
Resource: http://www.ncbi.nlm.nih.gov/geo/

Up-regulated or higher (356):
AASDH, ABCE1, ABHD17C, ACSL1, ADA, ADAM19, ADAM33, ADGRG1, AGPAT4, AHNAK2, AIF1L, ALPL, AMTN, ANAPC10, ANG, ANKRD37, ANKRD50, ANTXR2, ANXA3, ANXA5, APLP1, ARL6IP6, ARMCX2, AS3MT, ASIC1,
ASTN1, ATOSB, ATP7B, ATXN1, BBS12, BGN, BHLHE40, BLOC1S4, BRSK1, C1QTNF1, C4orf33, C4orf46, C5orf22, CA2, CA9, CADM1, CAMK2N1, CARD10, CBR4, CCNA2, CCNI, CDKN1A, CDS1, CEP112, CEP44,
CFB, CHRNA9, CLDND1, CLGN, CMTM8, COL1A1, COL3A1, COL7A1, COL8A1, COMMD8, COPS4, COQ2, COX6B2, CPE, CREB3L2, CREG2, CTBS, CTSV, CTXN1, CXCL1, CXCL8, CYFIP2, DAB2, DBN1, DCTD,
DENND11, DGKQ, DLGAP4, DMBT1, DMKN, DNAJC12, DNAJC24, DNER, DSC2, DUSP23, DYNC2I1, ECEL1, ECHDC3, EEF1A2, EHBP1L1, EPOP, EPOR, ERRFI1, ESYT2, ETS2, EXOSC9, EXT2, FAM114A1, FAM89A, FBN2,
FCGR3B, FNDC3B, FOXN3, FZD8, GBP1, GCNT1, GFPT2, GLOD4, GLRB, GNGT1, GNPDA2, GOLGA3, GOLGA5, GOPC, GPC5, GPR37, GSDME, HADH, HCP5, HDGFL3, HDHD5-AS1, HEG1, HERC5, HES4, HEY1,
HIF1A, HLTF, HMGB2, HMGCL, HNRNPDL, HOOK1, HPF1, HTRA1, IFT43, IGF2BP2, IGFBP4, IGFBP5, IGFBP7, IGSF3, IL11, IL32, IL7R, IMMP2L, ING2, INPP4B, ISG20, ITPRIP, JPH3, JUNB, KANK4,
KAT2B, KCNG1, KCTD12, KLF9, KLHL24, KRT10, KRT16, KRT17, LEF1, LGSN, LHFPL6, LIFR, LIN54, LINC00887, LOC283788, LOC728819, LOX, LRBA, LRMDA, LRP10, LRP11, LRPAP1, MAD2L1, MANBA, MAP7,
MAPK4, MARCKSL1, MATN2, MCTP2, MCUB, METRNL, MKX, MMD, MND1, MOAP1, MSRB2, MSX1, MT1F, NAA11, NAP1L5, NAV1, NAV2, NBL1, NCAM2, NCS1, NDRG1, NDUFC1, NELL2, NEO1, NFIX,
NFKB1, NHS, NIBAN1, NICOL1, NKD2, NKX3-2, NME4, NMU, NOA1, NPR3, NREP, NUP160, NUP54, NYNRIN, OCIAD2, ONECUT2, OSTC, PABPC5, PALLD, PALM, PCED1B, PCMTD1, PCOLCE, PDE5A, PDGFRB,
PDLIM3, PGAP6, PGM2L1, PGRMC2, PHF10, PHF21A, PHLDB2, PIM1, PITPNC1, PJA2, PKN1, PLK4, PLPPR2, PMEPA1, PNPLA4, POLR2B, PPAT, PROS1, PRRG1, PRSS12, PSME1, PTPRF, PXDN, RAB26, RAB28,
RAB6B, RABAC1, RAET1G, RASSF5, RBPMS2, RFC1, RHOB, RMI2, RNF182, RNF212, RNF24, RNU11, RNU4-1, RPA3, RPRM, RRAGD, RSPH3, RUMY4, RWDD4, S100A10, S100A16, S100A3, SACK1A, SAMD5, SCARB2,
SCARNA14, SCG2, SCOC, SDHAF4, SEC14L4, SEC24D, SELENOP, SEMA3A, SEMA4B, SERTAD4, SERTAD4-AS1, SGCE, SGK1, SH2B3, SH3D19, SH3PXD2B, SH3RF1, SHFL, SLBP, SLC16A3, SLC17A9, SLC1A1, SLC30A9, SLC35C1, SLC39A6,
SLC45A3, SLC5A10, SLC7A2, SMARCA5, SNHG8, SNORD80, SOCS2, SORBS2, SPINK4, SPRR1A, SRP72, SRPX, STAC2, STC1, STC2, STOX2, SULF2, SVEP1, SYN1, TBCK, TENM3, TERC, TESK2, TFAP2C, TGFA,
TGFBI, TIMP1, TIMP2, TINF2, TMED9, TMEM205, TMEM45A, TMEM51, TNFAIP6, TRAPPC11, TSHZ2, TSPAN13, TSPAN31, TSPAN9, TTYH3, TUBB2B, TXNIP, TYMSOS, UBA6, UFSP2, UGT8, USO1, USP38, UTP3, VAMP4,
VASN, WIPI1, YPEL5, ZFP90, ZNF252P, ZNF700

Down-regulated or lower (244):
ACOT4, ACTC1, ACTR6, ACTRT3, ADAP1, ADI1, ADISSP, ADM, ADRM1, AKR1C2, AKR1C3, ALB, ALCAM, ARL1, ARSK, ARV1, ATF5, AVPI1, BAG2, BAG3, BAMBI, BCAT1, BCHE, BCYRN1, BLCAP,
BLMH, BMP5, BRMS1, C4BPB, CACHD1, CALD1, CAVIN1, CAVIN3, CCDC152, CCDC86, CCN1, CCN2, CCN3, CCNA1, CCND1, CCND3, CD36, CDC42EP2, CENPV, CHML, CHORDC1, CHPT1, CITED4, COA6, COL9A1,
COQ8A, CRIP1, CRIP2, CROT, CTSD, CYB561A3, CYP2S1, DCN, DDX54, DGLUCY, DIO2, DPYSL2, DRAM1, DUS3L, DUSP14, EFHD1, EGR1, ELF3, EPHA2, EXO1, FAM135A, FAM13B, FBXO30, FERMT2, FOLR1,
FOS, FOXQ1, FOXRED2, FTH1, FTH1P3, FUS, GAGE12B, GAGE12C, GAGE12D, GAGE12E, GAGE12F, GAGE12G, GAGE12H, GAGE12I, GAGE12J, GAGE2A, GAGE2B, GAGE2C, GAGE2E, GAGE4, GAGE5, GAGE6, GAGE7, GAGE8, GCGR,
GCLM, GTF3C6, H1-2, H2AC6, H2BC12, H2BC4, H2BC5, H2BC8, H3C4, H4C14, HAGHL, HEATR1, HMOX1, HSPA1A, HSPA1B, HSPB3, HSPB8, HYAL3, ID2, IFIT1, IFIT2, IKBKG, IL6, JADE2, JUP,
KMT2A, KRT81, L1CAM, LACTB, LAMB3, LRRC8D, LRRN2, LUM, MAP2K2, MBNL3, MECOM, MEGF9, MT1E, MTCL2, NCOA5, NDUFAF6, NEFH, NEXN, NFKBIA, NFKBIZ, NOPCHAP1, NQO1, NR0B1, NSDHL, NTPCR,
NUAK1, OLR1, P3H2, PABPC3, PAFAH1B3, PAGR1, PAPSS2, PCSK9, PDE2A, PES1, PIR, PLA2G3, PLEKHA7, PLEKHF1, PLK2, PODXL, POLN, POLR2L, POLR3C, PPP1R15A, PPP2R2B, PRRX1, PRRX2, PSEN2, PTGDS,
PTGER4, PTGES, PTPRR, PTRHD1, PYCR2, RANGAP1, RHOV, RIMBP3, RN7SK, RNF115, RNU5A-1, RNU6-1, RNU6-15P, RPL10L, RPS27L, RSPO3, S100P, SCCPDH, SEMA3C, SERPINE2, SERPINI1, SH3GL2, SLC12A3, SLC16A6, SLC2A6,
SLC38A6, SLC41A2, SLC43A3, SLC6A9, SMAD6, SMIM7, SNAI2, SNORD3A, SNORD3D, SOAT1, SPANXN3, SPINK13, SPINK5, SPINK6, SPOCK1, SPPL2A, SQLE, SQSTM1, SRRM4, SSTR1, STAT5A, SYBU, TAOK3, TBCE, TDG,
TENT5A, TFB2M, TGFBR2, TMEM109, TNFAIP3, TNFRSF11B, TNS3, TOGARAM2, TPM1, TRIM11, TSPAN10, TXNRD1, UBE2D4, UTP4, VWA5A, WASHC4, WNT5A, ZDHHC11, ZNF672
